BE-49-XN43_1uM
Homo sapiens, Harmonizome dataset NIBR DRUG-seq U2OS MoA Box Gene Expression Profiles

Dose=1uM (Novartis)

Set type: drug perturbation
Association: gene-drug perturbation associations by differential expression of gene following drug perturbation
Measurement: gene expression by RNA-seq

Increased expression (216):
EIF4EBP1, UPP1, TRIB3, DDIT4, RPL19, FTL, KLHDC7B, LARP6, ATF4, EIF1, RACK1, RPL15, MRPL13, NUPR1, HSPA1A, TIMP1, UBC, CHAC1, SPRR2D, SQSTM1, BLVRB, SLC1A5, MT2A, PYCR1, RPL28,
RPS18, PFDN2, RPL8, NDUFB9, HAX1, MTHFD2, RPS8, GDF15, RPL12, RPL31, SUN3, RPL29, PCK2, CCND2, PHGDH, RPL37, HLA-B, RPL26, RPSA, CD63, RPLP1, EEF1D, NME1-NME2, ASS1, RPS12,
RPL13A, GSTP1, RPS10, TXNRD1, SLC3A2, RPL4, TPT1, CEBPB, RPL36, NPM3, TRIM16, SERF2, CEBPG, BEST1, RPS3A, RPL3, SLC48A1, RSL24D1, KCNG1, OLAH, RPL35, RBCK1, YBX3, RPS13, RPL27A,
SLC7A11, RPL7A, RANGRF, VGF, RPL38, NBEAL1, DNPH1, CDC42EP1, RPS6, SESN2, MZT2B, DDIT3, EIF3L, RPL23, KRT34, NME1, COX6A1, SHMT2, OCIAD2, FKBP9, PHB2, INSC, RPLP2, HINT1, ETV4,
MMP3, ETV5, RPS27A, FAU, EEF1A1, RPL41, TOMM5, EIF3G, XBP1, CHLSN, BEX2, MRPS15, EEF1B2, TNFRSF12A, TMEM255B, RPL32, RPN2, RPP21, MTHFD1L, NGF, UQCC2, CALCB, RPL39, NOP53, GSTO1,
EIF3K, EEF1AKMT4, NME2, RAB32, RPS24, CLDN1, RPS17, SPNS3, ZFAND2A, S100P, FTH1, RPS2, CASP4, ZNF593, RPL9, CIAO2B, RPS4X, RPL6, INHBE, ECI1, SFTPA2, C11orf68, SPX, GPT2, PFDN5,
MT1E, RPS27, DHRS3, CSTA, SLC25A21, HMGA1, DNPEP, NECAB2, PXMP2, DXO, RPL35A, FHL2, ALG3, HSPA8, SNAPC1, UBA52, EBNA1BP2, CTPS1, MOCOS, G0S2, PRDX5, POLE4, GADD45GIP1, COMT, HSF1,
RPL22, LONP1, NAXE, PFN1, SMOX, COX19, FUT1, ANKRD11, TSTD1, ERP29, RPL27, AEN, MYC, NQO1, LY6E, XAGE1A, ANAPC16, PSAT1, GPX1, FGF21, EIF3D, GTF3A, RPS5, DESI2, NDUFB11,
WDR45, ATP5MC2, RPL17-C18orf32, PCBD1, NHP2, MZT2A, RPS25, RPL36A-HNRNPH2, PHC2, RPLP0, GPAT3, RNF135, LRRC75A, LURAP1L, PSPH, GLRX

Decreased expression (212):
TUBB4B, EDN2, TUBB, MAGED1, SCD, KRT75, MYL6, DHRS2, JPT1, CXCL14, THY1, ARL4C, CALR, FADS2, FASN, TMSB4X, PDLIM1, ANXA6, MAB21L4, REXO2, SLC25A1, MARCKSL1, AHNAK2, ANXA2, TACC3,
BMP4, LRRN1, SMIM29, FDFT1, KRT8, FSCN1, LMBR1, S100A2, ACTR1A, RRM2, WNT11, BIRC5, UBTF, NES, HDGFL2, VPS72, CPA4, GPC1, PDXK, UBE2C, ROGDI, ERG28, PLEKHG3, AP1M2, SDF2L1,
RNF138, AP2M1, SAFB, SCX, STEAP3, STRA6, PFDN1, SYNPO, CALM3, RARRES2, MVD, GSN, RPN1, HSD17B4, LMNA, PLIN3, DCAF7, HSPB1, PMEPA1, PTP4A3, CSDC2, METRNL, TK1, CLIC3, MVP,
EPHB3, QPRT, TPM1, DDAH2, MFAP2, DHCR7, HR, VCP, CAVIN1, UBE2L3, UNC13D, DHCR24, TRAPPC1, TPI1, PKM, NPLOC4, MAGED4B, FZD2, GTF3C5, GNAI2, EFNA4, TGFBI, PPM1G, ZNF467, REEP2,
C1orf198, RBM10, SNRNP70, CNN1, KIF20A, SOX4, TUBA3C, WNT6, CDC20, HYAL2, HAPLN3, CMTM3, CNPY4, CENPF, F2R, SMARCD1, FOXO6, PDZD2, POLR2E, DEPP1, IGFBP5, SENP1, SLC12A7, CKB, CCND3,
CDA, EIF5AL1, PPP2R1A, LAMA5, S100A4, CLDN4, SUV39H1, GSTM4, KIFC1, PCYT2, LOC112694756, PSRC1, SNRNP25, COL1A1, CALM2, MXRA8, SAMD11, NONO, APLP1, CRABP2, CHST12, DNAJC8, SMTN, KRT17, BCAR1,
GADD45B, RAB11FIP4, HMGCS1, LDHA, HOMER3, SMIM44, CDCA4, GPRC5A, MYH9, PGAM4, AURKB, MMP24, HDGF, FOLR2, MXD3, SLC26A6, PLXNB2, RASSF4, SYNGR1, LAYN, KIF11, OLFML3, SAC3D1, NT5DC2, TECR,
CBX2, TCF19, HNRNPD, SFXN3, SSC4D, ALDOC, ZCCHC24, TUBB2B, RBPJ, FRMD5, JARID2, MYL9, TNNT1, BIRC7, XRCC6, RBP1, NPPC, ATP6V0C, SLC22A17, RUNX1, CDC25C, MLF2, CXXC5, AP1M1, PSMD3,
STMN1, CALM1, TROAP, PRDX1, MKI67, AGPAT2, GNB1, RRP36, TUBG1, ARHGEF39, CENPM, SH3BP5
